Gene set: CPC006 MCF7 6H-BRD-K68548958-20.0
Species: Homo sapiens
Database: Enrichr library LINCS L1000 Chem Pert
Set type: genes differentially expressed after treatment with a drug or compound
Resource: https://clue.io/

Up-regulated or higher (63):
- EMILIN1 (elastin microfibril interfacer 1)
- EP300 (EP300 lysine acetyltransferase)
- FBXL12 (F-box and leucine rich repeat protein 12)
- CD81 (CD81 molecule)
- ADH5 (alcohol dehydrogenase 5 (class III), chi polypeptide)
- ABCA1 (ATP binding cassette subfamily A member 1)
- CD40 (CD40 molecule)
- SYNGR3 (synaptogyrin 3)
- SPICE1 (spindle and centriole associated protein 1)
- AASS (aminoadipate-semialdehyde synthase)
- B3GALT1 (beta-1,3-galactosyltransferase 1)
- TMEM258 (transmembrane protein 258)
- CLN3 (CLN3 lysosomal/endosomal transmembrane protein, battenin)
- ERGIC3 (ERGIC and golgi 3)
- EPS8 (EGFR pathway substrate 8, signaling adaptor)
- CREB1 (cAMP responsive element binding protein 1)
- LOXL1 (lysyl oxidase like 1)
- HMBS (hydroxymethylbilane synthase)
- PTK2B (protein tyrosine kinase 2 beta)
- CAPZA2 (capping actin protein of muscle Z-line subunit alpha 2)
- ERLIN1 (ER lipid raft associated 1)
- SPACA9 (sperm acrosome associated 9)
- RPAP1 (RNA polymerase II associated protein 1)
- H2BC21 (H2B clustered histone 21)
- ABAT (4-aminobutyrate aminotransferase)
- ESR1 (estrogen receptor 1)
- DTL (denticleless E3 ubiquitin protein ligase adapter)
- MPC2 (mitochondrial pyruvate carrier 2)
- DYNC2LI1 (dynein cytoplasmic 2 light intermediate chain 1)
- CASKIN2 (CASK interacting protein 2)
- BAG4 (BAG cochaperone 4)
- PMM2 (phosphomannomutase 2)
- CDHR1 (cadherin related family member 1)
- MELK (maternal embryonic leucine zipper kinase)
- ALDOB (aldolase, fructose-bisphosphate B)
- APOE (apolipoprotein E)
- OLFML2B (olfactomedin like 2B)
- PKP3 (plakophilin 3)
- RTN3 (reticulon 3)
- WASHC3 (WASH complex subunit 3)
- APEH (acylaminoacyl-peptide hydrolase)
- SPATA6 (spermatogenesis associated 6)
- RITA1 (RBPJ interacting and tubulin associated 1)
- AMZ2 (archaelysin family metallopeptidase 2)
- ASRGL1 (asparaginase and isoaspartyl peptidase 1)
- ANKRD12 (ankyrin repeat domain 12)
- ATRAID (all-trans retinoic acid induced differentiation factor)
- C11ORF48
- INVS (inversin)
- KERA (keratocan)
- CYP2J2 (cytochrome P450 family 2 subfamily J member 2)
- SIGLEC8 (sialic acid binding Ig like lectin 8)
- STIMATE (STIM activating enhancer)
- TBC1D1 (TBC1 domain family member 1)
- LYRM1 (LYR motif containing 1)
- AMT (aminomethyltransferase)
- CDH3 (cadherin 3)
- PMS2P5 (PMS1 homolog 2, mismatch repair system component pseudogene 5)
- SNX6 (sorting nexin 6)
- DICER1 (dicer 1, ribonuclease III)
- ADRA1A (adrenoceptor alpha 1A)
- BNC2 (basonuclin zinc finger protein 2)
- C2CD5 (C2 calcium dependent domain containing 5)

Down-regulated or lower (27):
ALDOA, ATIC, ATP6V1D, BCL7A, BZW1, CALM1, CAMK2A, CAPNS1, CCDC33, CCDC40, CD164, CLEC1B, CLPTM1, CXCR5, DCP1A, DCPS, DHRS2, DYRK1B, EGFR, ETF1, GNPAT, KCNA2, MFNG, PLEKHH3, SESN1,
ZNF451, ZNF862
